Set: LJP005 PC3 24H-roscovitine-10
Species: Homo sapiens
Database: Enrichr library LINCS L1000 Chem Pert
Set type: genes differentially expressed after treatment with a drug or compound
Resource: https://clue.io/

Up-regulated or higher (47):
KIAA0930, KRT23, DLK1, COL1A2, SOX9, CYBA, ZNF91, FRZB, STC2, SOX4, PTP4A2, P4HTM, MMP7, GPRC5A, ANXA6, RAB40B, ANXA4, CXCL14, MXRA5, MFAP2, RAB25, TOX3, ST6GALNAC2, SDC4, SLC16A3,
PLAAT3, TNFAIP2, GUCY1A1, SEL1L3, CA12, CDH1, ITPR3, ALDH2, AK4, DUSP5, ELF3, ITFG1, ALOX5, FOLR1, AP2B1, LGALS3BP, RRBP1, LGALS4, KRT7, SRC, TPD52, GSTP1

Down-regulated or lower (39):
CBR3, CSGALNACT1, KCTD3, LTBP1, CCN2, INHBA, PPP2R3C, LEF1, HLA-DRA, GAD1, C6orf62, TMSB15A, CSTA, MPO, POSTN, HBB, SPARCL1, TSPAN7, SRGN, IGFBP5, TGFBR2, MMP1, ENDOD1, PLA2G2A, S100A9,
TIMP3, ARHGDIB, JADE2, BMP4, ABCG2, STEAP1, MLLT11, S100A8, SLC26A2, SLC38A2, APOD, TMEM204, CSRP2, KYNU
